CKMT1A
Homo sapiens, CM4AI KOLF21J CRISPRi Gene Perturbation Atlas, Harmonizome

Up-regulated genes (262):
ABCA13, ABCA4, ABCA8, ABCC11, ACTA1, ACTL10, ACTL7A, ADAD2, ADAMTSL5, ADGB, ADGRA1, ADGRF5, ADORA1, ADORA2A, AKR1C1, AMFR, ANKRD55, ANKRD62, ANXA13, APOC2, ARL13A, ASIC3, ASZ1, ATP13A4, ATP13A5,
ATP8A2, BCL2, BLOC1S2, BTBD17, C22orf42, C2CD4D, C3AR1, C9orf85, CATSPERZ, CCDC198, CDHR5, CELA3B, CEP15, CEP83, CFHR3, CHRDL2, CHRNB2, CHST15, CIBAR2, CLDN9, CLEC20A, CLMN, CLN5, CNTN2, CNTNAP4,
COPB2, CORT, CRYBA1, CST1, CST7, CTHRC1, DDX53, DLL4, DND1, DOK1, DOK2, DPCD, DRC5, DRC7, EOMES, EPO, EVPLL, EXOC1L, FABP5, FAM110D, FAM240B, FAM90A1, FJX1, FRY, FZD8,
GABRA4, GADL1, GAGE12F, GGH, GLOD5, GLYATL2, GMFG, GNAI3, GNB1L, GNG5B, GOLGA6L4, GP5, GPR179, GPRC6A, GRM6, GRXCR2, GSTM5, GSTT2, H3C3, HLA-DQA1, HMGCLL1, HNRNPA3, ID2, IDUA, IFIT2,
IFITM5, IGBP1, IL19, IL1R1, IRAG2, JCHAIN, KCNA5, KCNJ16, KCNK16, KCNMB1, KIF16B, KL, KLF2, KLK11, KLRK1, LHX1, LMOD3, LTB, LTB4R2, LY6G6D, MAB21L2, MAGED4, MAMLD1, MAPK11, MMEL1,
MOGAT3, MOV10L1, MS4A14, MS4A5, MTA1, MTHFR, MTNR1B, MUC17, MUSTN1, MYH7, NAA11, NDUFA12, NHERF4, NKAIN3, NOG, NPIPB15, NPPA, NSL1, NUPR1, OR10A4, OR2AJ1, OR2T8, OR4D10, OR51B2, ORM2,
OSBPL8, OSTN, OTOP2, PABPC1L2B, PALM2AKAP2, PCDH8, PCDHA8, PDE4DIP, PDGFRA, PDIA2, PDYN, PEAR1, PGBDF, PGC, PGM5, PIGB, PIH1D2, PKP1, PKP2, PLBD1, PLGLB2, PLPP4, PLXNB2, PNMT, PODN,
POLG2, POLR2K, PON2, POTEE, PRM1, PRPH, PRSS50, PSMC5, PSMD4, PTGES3, PTGS2, PTH, RAB7B, RAMACL, RANBP2, RASAL3, RASD2, RBIS, REP15, RETNLB, RGR, RGS11, RGS13, RHOC, RLN3,
RNF222, RPL23A, SAA1, SECTM1, SERPINA5, SERPINB8, SGCA, SH2D1A, SIX3, SLC16A12, SLC17A3, SLC17A6, SLC22A5, SLC35F3, SLC5A1, SLCO1C1, SLFN14, SLITRK2, SPDYE2B, SSTR3, ST18, STOML3, TAB2, TAFA3, TAS2R3,
TBC1D10C, TBC1D26, TCEAL4, TEN1, TEX101, TEX53, TGFBR3L, TGM3, TGM6, THSD8, TMCO2, TMEM132C, TMEM215, TMEM229A, TMEM61, TNFRSF13B, TNK2, TPBGL, TRPM1, TRPM8, TTYH2, UBE2V2, ULBP1, VSIR, WDR38,
WFDC10A, WFDC6, WFDC9, YTHDC1, YWHAQ, ZBTB47, ZIC1, ZNF304, ZNF705A, ZNF831, ZNHIT1, ZSCAN31
